Gene set: CPC006 HT29 6H-phorbol-12-myristate-13-acetate (pma)-10.0
Species: Homo sapiens
Database: Enrichr library LINCS L1000 Chem Pert
Set type: genes differentially expressed after treatment with a drug or compound
Resource: https://clue.io/

Up-regulated or higher (31):
- JPT2 (Jupiter microtubule associated homolog 2)
- RPL31 (ribosomal protein L31)
- PRKAR1A (protein kinase cAMP-dependent type I regulatory subunit alpha)
- PGAM1 (phosphoglycerate mutase 1)
- ENPP1 (ectonucleotide pyrophosphatase/phosphodiesterase 1)
- PCLAF (PCNA clamp associated factor)
- INTS3 (integrator complex subunit 3)
- CRAT (carnitine O-acetyltransferase)
- HTR5A (5-hydroxytryptamine receptor 5A)
- EDEM3 (ER degradation enhancing alpha-mannosidase like protein 3)
- SMC1A (structural maintenance of chromosomes 1A)
- ARHGEF15 (Rho guanine nucleotide exchange factor 15)
- SORBS3 (sorbin and SH3 domain containing 3)
- CCDC106 (coiled-coil domain containing 106)
- ADH5 (alcohol dehydrogenase 5 (class III), chi polypeptide)
- SLC38A7 (solute carrier family 38 member 7)
- GNA11 (G protein subunit alpha 11)
- CFH (complement factor H)
- ACTB (actin beta)
- CHRNA9 (cholinergic receptor nicotinic alpha 9 subunit)
- CLDN18 (claudin 18)
- CRADD (CARD and death domain containing adaptor protein)
- SH3BP5 (SH3 domain binding protein 5)
- SPAG7 (sperm associated antigen 7)
- APOE (apolipoprotein E)
- CCR9 (C-C motif chemokine receptor 9)
- CDC14B (cell division cycle 14B)
- SLC22A1 (solute carrier family 22 member 1)
- HLF (HLF transcription factor, PAR bZIP family member)
- ARHGEF3 (Rho guanine nucleotide exchange factor 3)
- SYK (spleen associated tyrosine kinase)

Down-regulated or lower (11):
UBE2L6 ATXN1 NAXD KRT8P12 ARAP3 AGGF1 ATP6V1D NPC1 CYP1A1 ECD IL16
